Organism: Homo sapiens
Source: Enrichr library Microbe Perturbations from GEO
Set type: genes differentially expressed after infection
Resource: http://www.ncbi.nlm.nih.gov/geo/

Up-regulated or higher (343):
MRPL49, SNRPG, SLBP, TXNL1, CENPU, NCAPG, MOB1B, PPP1CC, RACGAP1, CCNG1, KLF10, NARF, NDUFV2, CALM2, VDAC2, TACC3, BLVRB, RPS27L, RPL36AL, ARMCX6, CEBPZ, CKS1B, CCDC12, KGD4, TUBA1C,
WASH2P, DCK, SRP19, SRGN, HNRNPAB, DDX39A, SNHG1, CMC2, EIF1, MMADHC, BLOC1S2, TAF7, ANKMY2, PTTG1, TCERG1, YWHAG, ATP6V0B, CCNH, DIABLO, YTHDF2, MGME1, FEN1, TMBIM1, REXO2, SRSF2,
GAR1, SELENOK, DCTN6, RAD51AP1, KLHL7, DNAJC9, TIMM23, NFE2, GSR, GLUL, YPEL5, PSMD12, HJURP, CISH, MORF4L1, TMEM126A, COX5A, GLRX5, LAPTM4A, PDCD10, CAPZA1, NOP58, PBK, MIR22HG, CD58,
HBD, BCAS2, ERH, HNRNPH1, BTG3, RUMY4, KPNA2, MT-CO2, EPB42, TM2D3, NOP10, GDF15, E2F8, NORAD, TMA7, ORC6, UPF2, VBP1, PHF5A, CYTOR, NONO, SLC25A37, EIF1B, PNP, GCNT2,
ARRDC4, LBH, CPOX, CETN3, DUSP1, DPM1, ERMAP, PTGES3, RHAG, DCAF6, CA1, EIF4A3, PIM1, WASH3P, PSMA6, RNF19A, DDB2, CA2, PSMB1, MTERF3, PSMA4, AMMECR1, HMGN2, DNTTIP2, WASH7P,
H1-0, ACYP1, TAF9, EXOSC9, PPP1R8, XIST, DHRS3, CLEC2B, EIF4G2, MT-ND4, MRPL27, AURKA, SRP9, RPL7L1, CDCA8, FAM117A, POMP, UBC, HEBP1, PTMA, STAM, MALAT1, H3-3B, JUN, ZNF706,
EGR1, ZNF367, PSMD6, MORC3, MFAP1, FAM13A, SRRD, HES6, TERF2IP, PUM1, KCNN4, IER5, ATF4, SLC25A3, CNBP, TMT1A, MELK, CDC20, SON, GADD45A, EPM2AIP1, MINPP1, MIR1244-3, ASF1A, COPS2,
DHX15, TMEM70, H2BC12, TRIAP1, MIR4435-2HG, DKC1, MRFAP1, PSMA2, KLF1, RNF139, SNRPB, GOLPH3, UBE2S, MAPRE1, SUSD6, DYNLL1, RBM15, HMOX1, RCL1, HMBS, PSMD14, ID2, HMGB2, TXNIP, UBAC1,
RSRC2, HNRNPA1P10, NUSAP1, UQCRFS1, DLGAP5, MRPS17, UBE2D3, CKS2, YOD1, CCDC59, GYPA, NEAT1, RBX1, IER2, GTF2B, SPTA1, GLA, MT-CO1, HNRNPA1, SAT1, PCNA, MT-ATP6, FERMT3, SMNDC1, TP53BP2,
H1-2, TUBA1B, GMNN, MRPL22, RAB1A, BUB1B, NDUFAB1, COX7A2L, MXI1, CHCHD1, KCNH2, NUP37, ZNF451, SLC30A1, TTC32, SRSF5, USP1, C15orf61, MCM2, RAN, KIAA1586, MKNK2, FOS, KIF18B, SLC22A16,
HSPA1A, PSMG2, MORF4, PSMC6, MRPL47, STRA13, MRPL36, RFESD, STMP1, NDC80, H2AZ1, HNRNPH3, B4GALT5, BTAF1, UBE2C, TXN, RRM2, AEN, ORC4, HBB, MAPK6, TAL1, PLIN2, CWC15, SUMO2,
YPEL4, CDK1, PFDN2, CHST2, POLR2H, WSB1, HEMGN, AKR1C3, ZFP36, RPF2, ZWINT, JUNB, LRRC47, TBPL1, UBA2, PRC1, H2AC19, FTL, SLIRP, CRLF3, KEAP1, CTNNAL1, FTH1P5, PPP1R15A, DDX21,
APOL3, ARRDC3, HBA1, ARL4A, DBF4, LOC728825, SRXN1, WDR82, DEK, NPIPB5, SLC4A1, EIF4A1, FHDC1, TUBB4B, JUND, CCT2, GCLM, CDCA4, ARF4, CCNB1, FAM53C, LUC7L3, RFC4, ACTG1, NMI,
UBL4A, TFRC, HAT1, MT-ND3, CDC27, UBE2T, STK17A, CCNA2, ARL6IP1, RAB5IF, LCLAT1, ANP32B, AHSP, DDX5, PNRC2, MMD, KHDC4, PSMC2

Down-regulated or lower (257):
NME1-NME2, DECR1, YBX3, RPL23, RPS3, AP2B1, COX5B, RPL30, RPS7, RPLP0, HMGN1, COX6C, RPL27, RPS13, HAUS4, RPL13A, RPL15, CYB5R3, RPS14P3, TSPAN5, PKD1P1, ARRDC2, RPL5, MYL6, HERC2P9,
RPS2, RPL34, SH3BGRL3, ATP5F1A, SEC31B, TENT5C, AGPAT4, S100A4, NDUFA1, KEL, CNRIP1, OST4, EIF3CL, MYL4, RPL31, KDM5D, RPS12, HINT2, GARS1, FAU, DCAF12, CHCHD2, EEF2, RPL19, NDUFB11,
RPL17, NOP53, GPX1, SLC22A4, PRDX2, MYH10, NAP1L1, RPLP1, CMPK2, NDUFA3, NDUFS5, EIF3K, COX4I1, MZT2A, RPL32, PFN1, SNCA, RPL23A, TSPO2, WWC3, RPS5, RPS25, FECH, UQCRH, RPS15,
SLC25A39, MT2A, FBXO7, COX8A, HSP90AA1, LPIN2, AARS1, CDH1, COX7A2, RPS24, ACAT1, RSAD2, UBL5, RPL14, GHITM, SNX3, YBX1, CREG1, RPL35, DANCR, RAB13, TMSB4X, RPIA, RPS27, DHFR,
BNIP3L, STX17-AS1, RPS9, ALDOA, RPL13, MTHFD1, CD99, TMEM14B, SLC25A6, SOD1, ATP5PD, UQCRQ, MIMS2, RPL39, AP2M1, RPLP2, RPS16, NSA2, MDH1, EEF1A1, ST13, RPL36A, NINJ2, CIAO2A, UBA52,
RPL18, RPS4Y1, RPS29, TMEM256, LDHA, POLR2L, TMCC2, SMIM1, EIF3F, ATP5F1E, RPL26, EIF3H, ATP6V1A, CSDE1, TMEM14C, OAZ1, RPL18AP3, TSPO, STRADB, CCNI, ID2B, FIS1, RPL3, ALAS2, LDHB,
ATP5PF, GAPDH, PRDX1, COX6B1, EIF3L, HBBP1, MSMO1, S100A10, SSR4, COXFA4, RHCE, RPL36, PSME1, CTSB, HK1, HNRNPA3, GNAS, ADI1, RPL22, SRP14, RPL7A, PARK7, MKRN1, PPIA, RPL22L1,
NME4, RPSA, EEF1B2, TRAK2, PABPC1, TUBA1A, MICAL2, GPX4, RPL13AP6, DCXR, RPL6, YWHAB, BAG1, AP2S1, CR1L, PRDX6, GABARAP, QARS, OAT, EEF1G, PEBP1, SH3BGRL, TOMM7, IARS1, RACK1,
HBM, SELENBP1, RPS21, ATP5MG, XPO7, RPS6, PRKAR2B, SYNE3, MBNL3, CCNDBP1, PRDX5, EIF1AY, RPL38, RPS23, ACTR10, BEX1, MCUR1, RPS18, NDUFA13, PFDN5, ATP5F1C, RPS11, HMGN3, RPS4X, MAN1A1,
CTSL, RPS17, RPL4, RPL12, RPL29, GYPB, RPS14, TPT1, RPS19, SLC14A1, RPL8, FDFT1, RPL28, PSAP, SNRPD2, JAZF1, ODC1, RPA3, NPC2, UXT, RPL11, PHB2, RPL21, FBL, NIPSNAP3A,
SLC25A5, RPS20, TIMP1, BPGM, RPL10A, MFSD1, RPLP0P6

Gene list: Plasmodium falciparum_human_hematopoietic stem cells_GDS4557_microbe:212
Study: GDS4557
